Organism: Homo sapiens
Source: Harmonizome dataset LINCS L1000 CMAP CRISPR Knockout Consensus Signatures
Set type: gene perturbation
Association: gene-gene associations by differential expression of gene A following perturbation of gene B
Measurement: gene expression by L1000 assay

Increased expression (249):
SPRED2, ENPP2, MAP7, PTGS2, XPO7, C1QA, TNNT1, OLFM1, TIMP3, WDR7, ENO2, RTN2, PMP22, FASN, C1QB, CD1E, FLOT1, RNASE1, CDC42BPB, ARID1A, FCGBP, BCAT2, PIP, GLUL, SLC29A1,
NES, SERPINI1, PLA2G2A, TSPAN7, KDELR1, MTUS1, SDC2, FOXM1, GGA1, AQP1, CHN1, A2M, PON3, NOTCH3, ITGB2, PDE2A, DMPK, PKM, CD40, PRC1, ANOS1, TCTA, PAFAH1B1, SPRY4, ACADVL,
HMG20B, CDC25B, NBEA, PCGF2, CCDC86, AKT1, PSMD3, GNA11, OBSL1, APLP2, TNKS, UBE2S, IGFBP2, MMP12, SPRY1, SUMO3, EIF2AK2, PFKM, LPCAT1, GPX3, ADGRF5, NUCB1, SERPINB6, SPARCL1, PRPF8,
CD1B, LY6E, LRBA, BEX3, NCOR2, GAL, KIAA0930, RXRA, TNC, TBX3, TBCD, STC1, KHSRP, ATP6V0E2, B4GALT3, SAMM50, COLEC12, CHN2, TGFB1, SLIT2, FLT1, KIF20A, PRL, COL4A2, TENT4A,
NIT1, TGM2, SLC25A1, ACACA, LGR5, SETBP1, VPS72, KCNN2, IL27RA, CLIC2, TMSB15A, CD209, CLCA1, GPNMB, ELN, SI, MED22, ACTN4, KTN1, MEX3D, GSN, CAPNS1, PLD3, SLC6A8, PTP4A3,
DST, EPHX2, ACTG2, SLC39A6, MAOA, SEPTIN10, PLVAP, RNPS1, GABRE, KRT14, EHMT2, KIF1B, FCER2, LMNA, TRIM28, TFAP2A, TPSAB1, MLEC, SMARCA4, VWF, CREB3L2, PPL, MYO1D, CA11, TTN,
KLHDC3, DHRS11, EIF3B, KDM1A, EPHB3, SMTN, SNRPA, NCKIPSD, MFHAS1, CASP10, TGFBI, NAPA, LIMCH1, SNRNP70, SLC26A3, UCP2, RBFOX2, DROSHA, RGS5, VPS45, NPLOC4, CCL18, HPCAL1, KIAA0232, PARVB,
AGRN, TCF4, OGFOD3, UBAP2L, IRAK1, THAP12, SSRP1, SLC4A2, SEMA3C, POGK, GYS1, ACKR1, G6PD, NSD2, IDO1, PNPLA6, LOC730101, LAMP3, MRPS2, YES1, MMP2, TK1, CHKB, CP, TNNC1,
WIZ, GRIA2, NXN, SAE1, USP21, MYCL, LMNB2, TTC3, PRUNE1, OS9, SLC39A14, UGT2B17, FOCAD, COXFA4L2, TRRAP, ARHGEF10, MYH3, FIS1, AKAP8L, MTA1, CCNB1, JAG2, TSKU, RAB38, P4HTM,
CD93, DAAM2, BIRC5, KCNK3, VEGFA, OLFML2A, NOVA1, ADARB1, FSD1, PAK4, RERE, LGALS8, ZDHHC4, CCN3, PNKP, TRIP13, SYNM, PMF1, TIE1, CBS, EIF1AY, ACTC1, DHX30, PDGFD

Decreased expression (250):
S100P, SSBP2, HERPUD1, WASHC4, LCN2, CHAC1, MT1H, GPM6B, G0S2, MT1F, MT2A, CXCL12, S100A12, MT1HL1, MT1E, ANXA1, TFPI2, HAL, TACSTD2, LTF, PLBD1, SERPINA1, IFI27, MT1X, SERPINB2,
STK10, MAL, ALDH1A3, F2RL1, DDIT3, GATM, DEFB1, PITX3, VCAN, DKK1, SLPI, EIF5A, MT1G, S100A7, CSTA, CNTN1, FABP5, CXCL8, TRIM22, CEACAM6, FCN1, IL6ST, CRISP3, CLDN10, RPS27L,
HSPA1A, ALDH2, C7, GCH1, GPRC5A, ATF3, THBS1, ARG1, BLNK, MKNK2, RIPK2, MAP1LC3B, SLC16A4, GULP1, SPINK1, SERINC5, SRPX2, LXN, POU2AF1, PLAAT3, FEZ1, ZNF721, ZMAT3, RGS4, ANXA3,
ERAP2, SERPINA3, PDIA3, MS4A3, CFI, MYO1C, DNAJB9, CLEC11A, POLR2D, SERPINA5, ADIRF, MFAP3L, THBS2, EAF2, MMD, SLC38A2, ARPC3, SORL1, MPO, RNASET2, CALB1, ELF3, PEG3, CPM, VNN2,
MT1M, ELF1, HEXB, FXYD3, NPIPB3, LRRFIP1, ISG20, ERGIC2, PRRG1, GUCY2C, CAMP, SCNN1A, LAMP5, ZNF160, ANK2, DCN, UQCRH, TCL1A, VLDLR, DEFA4, MRPL18, PRSS3, CRISPLD2, PLLP, ATP6V1G1,
RPL26L1, ZNF91, LMCD1, KCNJ16, MS4A1, GLIPR1, STX7, RPS26, MGAM, CDKN1A, MUC5AC, OSBPL8, CD19, COL5A2, PLIN3, SNAP23, DDX21, VNN1, VPS35, CKS2, DDX11, RRAGD, PDZK1IP1, EPCAM, AMIGO2,
TM4SF4, MGLL, CARHSP1, SLC35E3, DACT1, ELOVL1, RABGGTB, PCDH9, ZNF652, ABCA8, HOXB7, GUSBP3, ZBTB10, KRT23, HIGD1A, HGD, ERP44, TSPAN8, DUSP3, CTSG, MICB, ATP8B1, FDX1, SAT1, SERPINE2,
CLC, RAP1B, AKAP12, HGF, SLC30A1, NUDT9, LAMTOR3, FLRT3, BIRC3, OSBPL9, MSLN, TRAM1, ORM1, GLDC, SKAP2, LMO2, DYNLT1, LEPROT, CYP1B1, RNASE3, PI3, PLOD2, EAPP, ALB, GDPD3,
SP110, DNAJB4, SELL, BPHL, SRPX, TOB1, ID4, SERPINB1, BST1, NT5C2, LYZ, NT5E, TALDO1, HSBP1, CYBB, PHLDA1, VAMP8, PLAAT4, BCAS1, AZIN1, SCG5, HERC5, CTBS, GNG5, CD52,
RNF13, LTBP1, CEBPD, PMEPA1, ANXA10, SP140L, CSGALNACT2, SLC2A10, CNIH4, CCL20, KLF2, TSPAN1, TBPL1, HTR2B, TESC, EREG, IKBKE, CALML5, SCGB1D2, RRS1, CEACAM5, DIP2A, SGCE, IFT20, TSNAX

Gene set: DEF8
differentially expressed in FDCP 8 homolog (mouse).  (NCBI Entrez Gene Database, 54849)
Link: https://ncbi.nlm.nih.gov/gene/54849
